# CPC008 PC3 6H-vorinostat-10.0

Organism: Homo sapiens
Source: Enrichr library LINCS L1000 Chem Pert
Set type: genes differentially expressed after treatment with a drug or compound
Resource: https://clue.io/

Up-regulated or higher (71):
- GULP1 (GULP PTB domain containing engulfment adaptor 1)
- ABCA5 (ATP binding cassette subfamily A member 5)
- APOE (apolipoprotein E)
- GADD45A (growth arrest and DNA damage inducible alpha)
- CORO1A (coronin 1A)
- FBXO24 (F-box protein 24)
- CMPK1 (cytidine/uridine monophosphate kinase 1)
- CD4 (CD4 molecule)
- AKR1C3 (aldo-keto reductase family 1 member C3)
- PAGR1 (PAXIP1 associated glutamate rich protein 1)
- ALDH7A1 (aldehyde dehydrogenase 7 family member A1)
- HDAC6 (histone deacetylase 6)
- IGHM (immunoglobulin heavy constant mu)
- CUL4B (cullin 4B)
- ZNF586 (zinc finger protein 586)
- PLS1 (plastin 1)
- RIPOR1 (RHO family interacting cell polarization regulator 1)
- ABR (ABR activator of RhoGEF and GTPase)
- CREG1 (cellular repressor of E1A stimulated genes 1)
- ATXN2L (ataxin 2 like)
- CIB2 (calcium and integrin binding family member 2)
- PTK2B (protein tyrosine kinase 2 beta)
- KIR3DL1 (killer cell immunoglobulin like receptor, three Ig domains and long cytoplasmic tail 1)
- DLEC1 (DLEC1 cilia and flagella associated protein)
- DDX52 (DExD-box helicase 52)
- NOTCH1 (notch receptor 1)
- DHRS12 (dehydrogenase/reductase 12)
- GNAI3 (G protein subunit alpha i3)
- CA12 (carbonic anhydrase 12)
- FBXL12 (F-box and leucine rich repeat protein 12)
- ZNF821 (zinc finger protein 821)
- ARHGAP28 (Rho GTPase activating protein 28)
- KIT (KIT proto-oncogene, receptor tyrosine kinase)
- CCND2 (cyclin D2)
- CA4 (carbonic anhydrase 4)
- ZNF451 (zinc finger protein 451)
- MTERF3 (mitochondrial transcription termination factor 3)
- CAPG (capping actin protein, gelsolin like)
- LAMA3 (laminin subunit alpha 3)
- BNIP3 (BCL2 interacting protein 3)
- UBE2C (ubiquitin conjugating enzyme E2 C)
- UGGT1 (UDP-glucose glycoprotein glucosyltransferase 1)
- CRISP1 (cysteine rich secretory protein 1)
- HIC2 (HIC ZBTB transcriptional repressor 2)
- ENDOU (endonuclease, poly(U) specific)
- DOCK2 (dedicator of cytokinesis 2)
- AKR1C2 (aldo-keto reductase family 1 member C2)
- TMEM97 (transmembrane protein 97)
- GNAQ (G protein subunit alpha q)
- BHMT2 (betaine--homocysteine S-methyltransferase 2)
- TGFBR2 (transforming growth factor beta receptor 2)
- APAF1 (apoptotic peptidase activating factor 1)
- IL17RC (interleukin 17 receptor C)
- DKC1 (dyskerin pseudouridine synthase 1)
- CCNA1 (cyclin A1)
- ABCA6 (ATP binding cassette subfamily A member 6)
- TADA3 (transcriptional adaptor 3)
- LAP3 (leucine aminopeptidase 3)
- FOXC2 (forkhead box C2)
- DMTN (dematin actin binding protein)
- RETREG2 (reticulophagy regulator family member 2)
- CHRDL1 (chordin like 1)
- KCNJ13 (potassium inwardly rectifying channel subfamily J member 13)
- ISOC1 (isochorismatase domain containing 1)
- EI24 (EI24 autophagy associated transmembrane protein)
- CCND1 (cyclin D1)
- AHCYL2 (adenosylhomocysteinase like 2)
- CCDC144A (coiled-coil domain containing 144A)
- MTCL2 (microtubule crosslinking factor 2)
- AKAP17A (A-kinase anchoring protein 17A)
- MELK (maternal embryonic leucine zipper kinase)

Down-regulated or lower (28):
CDKN1C, BRAP, ARHGAP25, GABRP, CAMSAP2, ELK4, NUSAP1, PCM1, SH3BP5, DAXX, FAM107A, GPRASP3, NTRK2, EHD1, DMAC2L, PUM2, DDX3X, ATP6V0C, CLDN7, H3C8, CASP3, DOCK6, FOXG1, B3GALT1, LILRB3,
HLA-DMA, DNAJC4, PTGDR
